Organism: Mus musculus
Source: Enrichr library RNAseq Automatic GEO Signatures Mouse
Set type: genes differentially expressed between conditions of a GEO RNA-seq study

Up-regulated or higher (250):
Pola1, Kif15, Opn4, Sost, Ncapg2, Aars1, Cep250, Kif23, Btbd9, Supt16, Tuba1b, Vsnl1, Zfp367, Dnajc9, Fbxo5, Vars1, Usp1, Myl7, 4930523C07Rik, Syt14, Snrpe, Sh3kbp1, BC022687, Clspn, Rif1,
Fancd2, Arhgap19, Mthfd2, Nup98, Baz1b, Gtpbp1, E2f4, Usf3, Wdhd1, Mavs, Aldh1a1, Tubb4b, E2f8, Incenp, Baiap2l2, Atad2, Nubp1, Hcfc1, Lig1, Pde10a, Ankhd1, Usp24, Abcb6, Tnnt3, Suv39h1,
Fxn, Dek, Gtse1, Spata13, Zfpm1, Espl1, Gins4, Mtfr1, Spag5, Ddah1, Brd4, Itih5, Ddi2, Ubash3a, Smc2, Cdca5, Colq, Kntc1, Bysl, Trappc10, Rbm15, Psmd13, Birc5, Srebf2, Dnajb1,
Agfg1, Thbd, Gen1, Phgdh, Ascc3, Asf1b, Esr1, Slc38a2, Anp32b, Uhrf1, Ttll12, Btaf1, Kif22, Lgr6, Aif1l, Cercam, Th, Fgf10, Prxl2a, Polq, Hras, Mybl2, Rap1gap, Cck, Ncapd3,
Fgf8, F11r, G6pdx, Dnmt1, Aunip, Tedc2, Ube2ql1, Idi1, Art3, Nup50, Bcat1, Gm10420, Plk4, Hcn1, Plekha6, Rad18, Xrcc5, Afdn, Tpx2, Thsd4, Rgs6, Brca1, Vnn1, Ints1, Galnt7,
Trim54, Tbx3, Nudt11, Pak4, Smim1, Dnah8, Cacna2d2, Fignl1, Cdca8, Ptgr1, Frmpd1, Kras, Nrf1, Blk, Csrnp3, Bltp3a, Tenm4, Ilrun, Ccnb2, Tbx20, Cd47, Map2k2, Tnni2, Ccdc124, Ncapd2,
Itga6, Ska1, Mcm5, Rrm2, Pom121, Nup210, Kcna5, Ankrd52, Usp37, Arf6, Kcnq3, Kmt5a, Rrm1, Blm, Scd2, Prim1, Rimkla, Mdga1, 1700066M21Rik, Pds5a, Elovl6, Rfwd3, Xpo4, Tinagl1, Top2a,
Fau, Lsp1, Arhgap36, Pcna, Scn4b, Kcnj5, Ccnf, Tle3, Rgs12, Tuba1c, Med10, Chaf1a, Tacc3, E2f1, Psmd1, Aurkb, Isoc1, Ptdss2, Hmga1b, Stil, Hmgb3, Insyn2b, Ybx3, Cadm1, Ubr1,
Trabd2b, Pax6, Ect2, Glo1-ps, Slc2a4, Agfg2, Rrp12, Ifitm10, Ticrr, Thbs4, Cdk5rap2, Cd24a, Kif4, Abca3, Ddx27, Ccna2, Mastl, Neil3, Hcn4, Glo1, Adora1, Rnf19b, Nme3, Fzd7, Diaph3,
Tyms, Acp1, Slc24a2, Usp31, Kif11, Fen1, Pole, Sass6, Sphkap, Fbxo42, Trim72, Ermp1, Atp1b2, Smad4, Tbl3, Wdr7, Ssh1, Cenpk, Wdr46, Prokr2, Sox11, Angpt2, Man1c1, Nkx2-5, Ncapg

Down-regulated or lower (250):
6430548M08Rik, Acap1, Acat1, Acer2, Ackr5, Acsl3, Acvr1c, Adcy4, Alcam, Aldh1l2, Alpk2, Angpt1, Ankrd63, Hap1, Apoe, Arap3, Arhgef15, Arhgef4, Arl4c, Arpp21, Atosa, Atp11a, Bace2, Bak1, BC026585,
Bche, Bcl2l2, Bmpr1b, Bmx, C1qtnf6, Ca8, Cacng6, Calcrl, Capn6, Card10, Cavin3, Ccm2l, Ccn4, Cd93, Cdh16, Cdh5, Cdkn1c, Cend1, Cerk, Cers4, Cited1, Clec14a, Col13a1, Col23a1, Col2a1,
Cox6a2, Cpa4, Cped1, Cpq, Cst3, Ctsk, Cyyr1, Decr2, Dgkk, Dio2, Dll1, Dll4, Dmrta1, Doc2g, Dpp4, Dpysl3, Dsc2, Dtx3l, Dusp2, Ednrb, Eef1a2, Egfl7, Emid1, Eng, Eno2,
Entrep1, Epas1, Epb41l3, Ephx2, Esam, Esrrb, Ets2, Evc2, Exoc3l, Fam107b, Fam13c, Fgf1, Fgf9, Fhl1, Fhl2, Fxyd1, Gabrb3, Galnt18, Gas7, Gatm, Gbp4, Gbp9, Ggt5, Ggta1, Gimap6,
Gja4, Gm14539, Gm5537, Gnai1, Gnai2, Gne, Gpr22, Gprin3, Gramd4, Gsg1l, H2-K1, Hadh, Hif1a, Hmga1, Hopx, Idh2, Ifi27, Igfbp2, Igfbpl1, Il13ra1, Irx2, Irx3, Irx5, Itm2c, Jak3,
Kcnd2, Kdr, Klhl13, Klhl4, Klhl41, Kpna2rt, Ky, Lamc2, Ldhb, Lgals9, Limk2, Lin7a, Lmcd1, Lmf1, Lpar3, Lpl, Lrrc10, Lrtm1, Lyz1, Lyz2, Macrod1, Macrod2, Maged2, Marveld2, Mat1a,
Mb, Mgat4b, Mgst1, Mlip, Mmp15, Mmrn2, Mov10l1, Msln, Mtss2, Mybpc3, Myoz2, Ndrg4, Negr1, Niban1, Nipal4, Nos3, Cnp, Tec, Ntn1, Pabir2, Palm, Pam, Pcdh12, Pcsk6, Pde7b,
Pdk3, Pirt, Pkn3, Pkp2, Plaat3, Plcl2, Pld2, Plekhb2, Plk2, Pln, Plvap, Plxnd1, Ppp1r1b, Prima1, Ptch2, Pter, Ptgs1, Rapgef3, Rapgef5, Rasgef1b, Rasip1, Rcan1, Rec8, Ripk4, Rpl31-ps9,
Rtn4rl1, S100a1, Scube2, Sdc2, Selenbp1, Selenop, Sema3a, Sema3b, Sema4d, Sgca, Sgcg, Sh3bgrl2, She, Slc1a1, Slc26a10, Slc47a1, Slc9a9, Slitrk3, Slitrk5, Smpx, Smyd2, Sobp, Sorcs2, Sox3, Spock2,
Stat1, Stbd1, Tagln3, Tcap, Tek, Tgfbr2, Tgfbr3, Tgm2, Thsd1, Tie1, Tigd2, Tjp2, Tmem182, Tmem278, Tmtc1, Tnnt1, Trib2, Trp53i11, Tsc22d3, Tspyl4, Ttc7b, Vash2, Vldlr, Vstm4, Wfs1

Set: Hypomorphic Nkx2-5 Mutant Heart GSE44573 1
Study: GSE44573
